# LJP006 BT20 3H-PF-562271-10

Organism: Homo sapiens
Source: Enrichr library LINCS L1000 Chem Pert
Set type: genes differentially expressed after treatment with a drug or compound
Resource: https://clue.io/

Up-regulated or higher (11):
- CCL20 (C-C motif chemokine ligand 20)
- CD34 (CD34 molecule)
- CEACAM6 (CEA cell adhesion molecule 6)
- CRIP1 (cysteine rich protein 1)
- GALNT12 (polypeptide N-acetylgalactosaminyltransferase 12)
- IMPA2 (inositol monophosphatase 2)
- MAN1A1 (mannosidase alpha class 1A member 1)
- MAST2 (microtubule associated serine/threonine kinase 2)
- MSLN (mesothelin)
- STEAP1 (STEAP family member 1)
- TBXA2R (thromboxane A2 receptor)

Down-regulated or lower (45):
MAFF, CAMK2N1, TIPARP, MARCKS, CDC25B, SGK1, RAP2B, ATF3, NELL2, DLC1, IER3, HSPA8, PLIN2, SCGB2A2, IER5, PLK2, ZFP36, MYC, FN1, DNAJB1, CYP1B1, SPEN, MAFB, CADM1, LTF,
CDC25A, CCNE2, NRIP1, BEX4, CXCL14, GADD45B, AZGP1, ADM, FOSL1, RBM15, RND3, CDKN1B, LDLR, FZD7, TFAP2B, MCL1, WEE1, TFAP2A, AMOTL2, RGS2
